Organism: Homo sapiens
Source: Harmonizome dataset LINCS L1000 CMAP Signatures of Differentially Expressed Genes for Small Molecules
Set type: small molecule perturbation
Association: gene-small molecule associations by differential expression of gene following small molecule perturbation
Measurement: gene expression by L1000 assay

Increased expression (131):
GLUL HTATIP2 CLU GRB14 ALCAM ME1 DDX17 JUP HMGCS1 CAT SLC1A1 IRF7 APBB2 CD99 ZNF91 NEBL LCN2 SGCE SC5D PECAM1 MAN1A1 H2BC5 CYP4B1 PROM1 SYNE2
MME KLHL24 MAOA EPHX1 CAMK2N1 TOX3 RPS11 PDIA3 PDGFD PEG3 MAGED2 HERPUD1 MXRA5 SCD RETREG1 SCNN1A CEBPD KRT5 CRYAB IFI6 IFIT1 FGB H2AC6 PSAP ACKR3
MYL9 HBB CD14 TSC22D3 NFE2L1 GSTA1 CDH1 CPB1 SLPI ARMCX3 UCP2 HMOX1 PLAAT3 IL6ST KLF6 LAMP2 MUC1 CD163 HSPB1 GREM1 DAB2 FABP4 CRIP1 SNX11 IDH1
RRAGD HCAR3 PIK3R3 1060P11.3 SCGB1D2 TACSTD2 IFI30 MYLK FAIM FTH1 NDRG1 CES1 MVP TM7SF2 GOLGB1 GPER1 PODXL AUH KRT14 SPINT1 ATP6V1D PI3 PERP DNAJB2 XIST
TAGLN MSMO1 SAT1 PLIN2 COPG1 NFIL3 TTC39A PDZK1 TPP1 PAPSS2 FGG DEFB1 GSN MTSS1 SEMA6A ABAT CCNG2 S100A14 CDKN1C PRSS23 F13A1 DSP RBM47 HILPDA NUPR1
VDAC1 SCGB2A2 SPON2 NRN1 ADM CAPN1

Decreased expression (127):
ANP32E, APOBEC3B, ASF1B, ASPM, ATAD2, AURKA, BAZ1A, BIRC5, BRCA1, BUB1, CCL2, CCNA2, CCND1, CDC20, CDC25A, CDC45, CDC6, CDCA4, CDK1, CDKN3, CENPA, CENPE, CENPF, CENPN, CENPU,
CEP55, CKLF, CKS1B, CSRP1, CTPS1, DBF4, DLGAP5, DNAJC9, DNM1L, DTL, DUSP4, DUSP6, ECT2, ETV1, EXO1, FANCI, FBL, FEN1, GALE, GAPDH, GINS1, GINS2, GTSE1, H2AX, H2AZ1,
H4C3, HELLS, HMGA1, HMGB2, HMMR, HNRNPAB, IER3, IFRD2, JADE2, KIF11, KIF14, KIF18B, KIF20A, LIG1, MAD2L1, MCM10, MCM2, MCM3, MCM4, MCM5, MCM6, MCM7, MELK, MSH2, MTHFD1,
MTHFD2, MYC, NASP, NCAPG, NCAPG2, NCAPH, NDC80, NEIL3, NEMP1, NFIB, PBK, PCLAF, PCNA, PDE4B, POLE2, PRC1, PRIM1, PRPF4, RACGAP1, RAD51AP1, RANBP1, RFC2, RFC3, RFC4, RFC5,
RNASEH2A, RRM2, SHCBP1, SLC37A4, SMC2, SRM, SUV39H1, TACC3, TFDP1, TIAM1, TIMELESS, TK1, TMPO, TOP2A, TPR, TPX2, TRIP13, TSPAN4, TTK, TUBG1, TYMS, UBR7, UCHL5, USP1, VRK1,
YKT6, ZWINT

Set: BRD-K37687095_AZD-8330_HCC515_24_h_0.37_um
